Organism: Homo sapiens
Source: Harmonizome dataset CMAP Signatures of Differentially Expressed Genes for Small Molecules
Set type: small molecule perturbation
Association: gene-small molecule associations by differential expression of gene following small molecule perturbation
Measurement: gene expression by microarray

Increased expression (97):
ADAMTSL3, ADGRA2, ARTN, ATG10, ATP1A2, BANK1, BICDL1, BRF1, CASP2, CBLIF, CCR4, CD47, CD52, CDH8, CHRNB1, CLCN7, CYP2C9, CYP3A7, DEFB126, DGCR8, DNASE1, DOP1B, EPM2A, FAM110B, FBXO21,
FBXO4, FHL1, FMO5, FOXG1, GLP1R, GM2A, GPER1, GRIP2, GRM1, HAO2, HECW1, HIVEP3, ICA1, KATNB1, KCNS1, LAT2, LCOR, LGALS4, LMO3, MET, MGAT2, MRPL41, MTMR3, MX1, NIPAL3,
NPR1, NR1I2, NRDE2, NUP214, PADI3, PCDHGA8, PDE6C, PDE9A, PDXK, PHTF2, PLA2G2A, PNPLA3, POFUT1, PRDX2, PRKACA, PTPN11, PTPRS, QTGAL, RNF39, RUNX1, SARM1, SCNN1B, SFTPB, SGCD, SIGLEC7,
SIM2, SLC22A7, SLC66A1, SLC9A5, SMR3A, SRRT, STS, STXBP6, SVEP1, SYNDIG1, TBX6, TBXT, TJAP1, TMOD1, TMOD2, UBE2B, UPF3A, VAMP1, XYLB, ZNF343, ZNF362, ZNF384

Decreased expression (98):
TBX19 RNF43 SCN10A SLC34A2 PACS1 PLXNB3 SPTBN2 ZNF136 NPM3 EEF2KMT GMPR LARP6 BCL11B ITM2C VEGFB BHLHE41 DAGLA SPINK5 DBF4B RNPEPL1 CLCF1 HAAO GJA9 DUSP13B SYNC
GPRC5D LOC729164 CHRNA2 RCN1 SPRR2B GADD45G RNF126P1 PODXL2 S100A9 OCLM PIGR TNFSF18 H4C1 DOK5 PODNL1 GLRA1 LAX1 ASAP3 CLBA1 PRAMEF11 INKA2 TMEM158 KRT83 ERN1 TM4SF4
RAD54L2 XDH PDE6B HYAL1 ZNF10 SLC1A2 ZCCHC24 NOS1AP ACADS CNTNAP1 HYAL3 SPRY1 A2M IRF2BP1 CACNG1 UCHL1 MAPK8IP1 FAM204A LAIR2 TGFBR3 C8ORF60 F3 BET1L MSI1 H4C5
ACTL8 PLEKHM2 THBS3 TMEM254 WDR62 GAST DNAI4 EGLN3 OXCT2 DLK2 LINC00597 MRPL52 NKX3-2 ARHGEF28 GPRIN2 CLEC4E HERC5 STMN3 SLC3A1 KDM8 ELOA2 RNF2 GABRR2

Gene list: xamoterol-3401
